Set: CRCGN010_HEPG2_24H:M16
Species: Homo sapiens
Database: Harmonizome dataset Carcinogenome Chemical Perturbation Carcinogenicity Signatures
Description: isoniazid 5.02 um perturbation at 24 h in HEPG2 (Carcinogenome)
Set type: small molecule perturbation
Association: gene-small molecule perturbation associations by differential expression of gene following small molecule perturbation
Measurement: gene expression by L1000 assay

Increased expression (29):
- CIAO3 (cytosolic iron-sulfur assembly component 3)
- CYCS (cytochrome c, somatic)
- HLA-DMA (major histocompatibility complex, class II, DM alpha)
- PEX11A (peroxisomal biogenesis factor 11 alpha)
- CHN1 (chimerin 1)
- LAGE3 (L antigen family member 3)
- CRTAP (cartilage associated protein)
- NOSIP (nitric oxide synthase interacting protein)
- TEX10 (testis expressed 10)
- PRR15L (proline rich 15 like)
- PPARG (peroxisome proliferator activated receptor gamma)
- DNAJC15 (DnaJ heat shock protein family (Hsp40) member C15)
- PLSCR3 (phospholipid scramblase 3)
- CISD1 (CDGSH iron sulfur domain 1)
- CEP57 (centrosomal protein 57)
- GATA2 (GATA binding protein 2)
- HSPA1A (heat shock protein family A (Hsp70) member 1A)
- COPS7A (COP9 signalosome subunit 7A)
- NTSR1 (neurotensin receptor 1)
- GSTZ1 (glutathione S-transferase zeta 1)
- BIRC2 (baculoviral IAP repeat containing 2)
- HAT1 (histone acetyltransferase 1)
- NUP133 (nucleoporin 133)
- CCDC90B (coiled-coil domain containing 90B)
- SLC25A1 (solute carrier family 25 member 1)
- CDO1 (cysteine dioxygenase type 1)
- COX5B (cytochrome c oxidase subunit 5B)
- MRPL11 (mitochondrial ribosomal protein L11)
- IKZF1 (IKAROS family zinc finger 1)

Decreased expression (26):
ZMIZ1, OXA1L, KDM3A, IARS2, CCNB2, CASP7, ZNF586, RNF167, ST6GALNAC2, MTA1, RFC2, VPS54, HSD17B11, TARBP1, YME1L1, PPOX, CRK, CDKN1B, PRPF4, DCK, CPNE3, SLC12A9, MYL9, TRIM68, CIC,
MAPKBP1
